Gene set: CB-37-NM86_10uM
Species: Homo sapiens
Database: Harmonizome dataset NIBR DRUG-seq U2OS MoA Box Gene Expression Profiles
Description: Dose=10uM, (4-Hydroxypiperidin-1-yl)(5-(1-methyl-5-(trifluoromethyl)-1H-pyrazol-3-yl)thiophen-2-yl)methanone, Novel and Selective Monoamine Oxidase B Inhibitors targeting MAOB (Novartis, 23628097)
Link: https://pubchem.ncbi.nlm.nih.gov/compound/23628097
Set type: drug perturbation
Association: gene-drug perturbation associations by differential expression of gene following drug perturbation
Measurement: gene expression by RNA-seq

Increased expression (1):
- COX8A (cytochrome c oxidase subunit 8A)

Decreased expression (6):
- CCNG1 (cyclin G1)
- TUSC3 (tumor suppressor candidate 3)
- RRAS2 (RAS related 2)
- GSPT1 (G1 to S phase transition 1)
- SYNCRIP (synaptotagmin binding cytoplasmic RNA interacting protein)
- KANSL2 (KAT8 regulatory NSL complex subunit 2)
